Organism: Homo sapiens
Source: Harmonizome dataset Tahoe Therapeutics Tahoe 100M Perturbation Atlas
Set type: drug perturbation
Association: gene-drug perturbation associations by differential expression of gene following drug perturbation
Measurement: gene expression by RNA-seq

Increased expression (100):
- MYH9 (myosin heavy chain 9)
- VGF (VGF nerve growth factor inducible)
- PEG10 (paternally expressed 10)
- SNAP25 (synaptosome associated protein 25)
- SGIP1 (SH3GL interacting endocytic adaptor 1)
- LOC112694756 (uncharaterized LOC112694756)
- PLOD2 (procollagen-lysine,2-oxoglutarate 5-dioxygenase 2)
- NDRG1 (N-myc downstream regulated 1)
- SMOC1 (SPARC related modular calcium binding 1)
- SET (SET nuclear proto-oncogene)
- PDE10A (phosphodiesterase 10A)
- MATR3 (matrin 3)
- ENO1 (enolase 1)
- HSP90AB1 (heat shock protein 90 alpha family class B member 1)
- FAM13A (family with sequence similarity 13 member A)
- PGK1 (phosphoglycerate kinase 1)
- CTNNA1 (catenin alpha 1)
- RPL4 (ribosomal protein L4)
- GRAMD4 (GRAM domain containing 4)
- EEF2 (eukaryotic translation elongation factor 2)
- NUP58 (nucleoporin 58)
- HUWE1 (HECT, UBA and WWE domain containing E3 ubiquitin protein ligase 1)
- SPTBN1 (spectrin beta, non-erythrocytic 1)
- HNRNPA1 (heterogeneous nuclear ribonucleoprotein A1)
- PRPF8 (pre-mRNA processing factor 8)
- GBE1 (1,4-alpha-glucan branching enzyme 1)
- CHGB (chromogranin B)
- STC1 (stanniocalcin 1)
- TPM3 (tropomyosin 3)
- SRRM2 (serine/arginine repetitive matrix 2)
- ARGLU1 (arginine and glutamate rich 1)
- HNRNPU (heterogeneous nuclear ribonucleoprotein U)
- IGFBP2 (insulin like growth factor binding protein 2)
- ZNF292 (zinc finger protein 292)
- GRB10 (growth factor receptor bound protein 10)
- CPE (carboxypeptidase E)
- SFPQ (splicing factor proline and glutamine rich)
- EGLN3 (egl-9 family hypoxia inducible factor 3)
- SMC1A (structural maintenance of chromosomes 1A)
- PDIA6 (protein disulfide isomerase family A member 6)
- RPL3 (ribosomal protein L3)
- NUMA1 (nuclear mitotic apparatus protein 1)
- PPME1 (protein phosphatase methylesterase 1)
- PIAS2 (protein inhibitor of activated STAT 2)
- HMGB3 (high mobility group box 3)
- BNIP3L (BCL2 interacting protein 3 like)
- TSPYL2 (TSPY like 2)
- TMSB4X (thymosin beta 4 X-linked)
- NCAM1 (neural cell adhesion molecule 1)
- XPO1 (exportin 1)
- FAT1 (FAT atypical cadherin 1)
- DIP2C (DIP2 acetate--CoA ligase C (putative))
- POLR2B (RNA polymerase II subunit B)
- DGKD (diacylglycerol kinase delta)
- IRS2 (insulin receptor substrate 2)
- HNRNPDL (heterogeneous nuclear ribonucleoprotein D like)
- YY1AP1 (YY1 associated protein 1)
- CAMTA1 (calmodulin binding transcription activator 1)
- CHD7 (chromodomain helicase DNA binding protein 7)
- PNN (pinin, desmosome associated protein)
- BNIP3 (BCL2 interacting protein 3)
- SREK1 (splicing regulatory glutamic acid and lysine rich protein 1)
- PRKDC (protein kinase, DNA-activated, catalytic subunit)
- PKM (pyruvate kinase M1/2)
- CHD1 (chromodomain helicase DNA binding protein 1)
- HNRNPA2B1 (heterogeneous nuclear ribonucleoprotein A2/B1)
- PUM2 (pumilio RNA binding family member 2)
- XRN2 (5'-3' exoribonuclease 2)
- NCKAP1 (NCK associated protein 1)
- RPS12 (ribosomal protein S12)
- SPAG5 (sperm associated antigen 5)
- PPP1R15A (protein phosphatase 1 regulatory subunit 15A)
- TMEM255B (transmembrane protein 255B)
- NAP1L1 (nucleosome assembly protein 1 like 1)
- MTMR7 (myotubularin related protein 7)
- SRSF4 (serine and arginine rich splicing factor 4)
- EGLN1 (egl-9 family hypoxia inducible factor 1)
- JAM3 (junctional adhesion molecule 3)
- NFE2L1 (NFE2 like bZIP transcription factor 1)
- TSR1 (TSR1 ribosome maturation factor)
- LUC7L3 (LUC7 like 3 pre-mRNA splicing factor)
- DYRK1A (dual specificity tyrosine phosphorylation regulated kinase 1A)
- AHR (aryl hydrocarbon receptor)
- SSBP2 (single stranded DNA binding protein 2)
- DNAJC5 (DnaJ heat shock protein family (Hsp40) member C5)
- CCNY (cyclin Y)
- PDS5B (PDS5 cohesin associated factor B)
- DTNA (dystrobrevin alpha)
- FKBP9 (FKBP prolyl isomerase 9)
- KTN1 (kinectin 1)
- KIF1A (kinesin family member 1A)
- SNRNP200 (small nuclear ribonucleoprotein U5 subunit 200)
- KIF5B (kinesin family member 5B)
- CEMIP (cell migration inducing hyaluronidase 1)
- MPRIP (myosin phosphatase Rho interacting protein)
- H1-4 (H1.4 linker histone, cluster member)
- VEGFA (vascular endothelial growth factor A)
- TM9SF2 (transmembrane 9 superfamily member 2)
- NEDD4L (NEDD4 like E3 ubiquitin protein ligase)
- ZNF395 (zinc finger protein 395)

Decreased expression (100):
- PTMA (prothymosin alpha)
- TENM1 (teneurin transmembrane protein 1)
- RIMS2 (regulating synaptic membrane exocytosis 2)
- GRIK1 (glutamate ionotropic receptor kainate type subunit 1)
- GAPDH (glyceraldehyde-3-phosphate dehydrogenase)
- SNTG1 (syntrophin gamma 1)
- FTL (ferritin light chain)
- GPC6 (glypican 6)
- GPC5 (glypican 5)
- ADGRL2 (adhesion G protein-coupled receptor L2)
- NKAIN2 (sodium/potassium transporting ATPase interacting 2)
- NRG1 (neuregulin 1)
- PTCHD4 (patched domain containing 4)
- CALCA (calcitonin related polypeptide alpha)
- HSP90AA1 (heat shock protein 90 alpha family class A member 1)
- SYT1 (synaptotagmin 1)
- SMYD3 (SET and MYND domain containing 3)
- STXBP5 (syntaxin binding protein 5)
- TXNRD1 (thioredoxin reductase 1)
- KCNB2 (potassium voltage-gated channel subfamily B member 2)
- ZNF804A (zinc finger protein 804A)
- FGF14 (fibroblast growth factor 14)
- MDGA2 (MAM domain containing glycosylphosphatidylinositol anchor 2)
- GMDS (GDP-mannose 4,6-dehydratase)
- NCKAP5 (NCK associated protein 5)
- TOX (thymocyte selection associated high mobility group box)
- PEX5L (peroxisomal biogenesis factor 5 like)
- CNKSR3 (CNKSR family member 3)
- RIT2 (Ras like without CAAX 2)
- CACNA1D (calcium voltage-gated channel subunit alpha1 D)
- PITPNM2 (phosphatidylinositol transfer protein membrane associated 2)
- STAT1 (signal transducer and activator of transcription 1)
- MYCBP2 (MYC binding protein 2)
- EGR1 (early growth response 1)
- SLC7A2 (solute carrier family 7 member 2)
- KCND2 (potassium voltage-gated channel subfamily D member 2)
- NOVA1 (NOVA alternative splicing regulator 1)
- ARB2A (ARB2 cotranscriptional regulator A)
- UBB (ubiquitin B)
- ZBTB20 (zinc finger and BTB domain containing 20)
- H1-0 (H1.0 linker histone)
- ROBO1 (roundabout guidance receptor 1)
- WWOX (WW domain containing oxidoreductase)
- ASH1L (ASH1 like histone lysine methyltransferase)
- GLCCI1 (glucocorticoid induced 1)
- EFNA5 (ephrin A5)
- CACNA2D1 (calcium voltage-gated channel auxiliary subunit alpha2delta 1)
- TCF12 (transcription factor 12)
- EIF2AK2 (eukaryotic translation initiation factor 2 alpha kinase 2)
- LSAMP (limbic system associated membrane protein)
- NBEA (neurobeachin)
- GDAP1 (ganglioside induced differentiation associated protein 1)
- DGKB (diacylglycerol kinase beta)
- KCTD8 (potassium channel tetramerization domain containing 8)
- FOXP1 (forkhead box P1)
- EXOC4 (exocyst complex component 4)
- CDH12 (cadherin 12)
- CSMD3 (CUB and Sushi multiple domains 3)
- RPS6 (ribosomal protein S6)
- NCOA7 (nuclear receptor coactivator 7)
- PHF14 (PHD finger protein 14)
- UGGT2 (UDP-glucose glycoprotein glucosyltransferase 2)
- TSHZ2 (teashirt zinc finger homeobox 2)
- NPAS3 (neuronal PAS domain protein 3)
- AGMO (alkylglycerol monooxygenase)
- PCDH9 (protocadherin 9)
- HMGB1 (high mobility group box 1)
- BPTF (bromodomain PHD finger transcription factor)
- DEK (DEK proto-oncogene)
- RPS16 (ribosomal protein S16)
- RAD51B (RAD51 paralog B)
- RPL35A (ribosomal protein L35a)
- PLCB1 (phospholipase C beta 1)
- PDE4D (phosphodiesterase 4D)
- KIAA0825 (KIAA0825)
- RABGAP1L (RAB GTPase activating protein 1 like)
- RPL12 (ribosomal protein L12)
- PARP14 (poly(ADP-ribose) polymerase family member 14)
- RALYL (RALY RNA binding protein like)
- RPLP1 (ribosomal protein lateral stalk subunit P1)
- CENPF (centromere protein F)
- IMMP2L (inner mitochondrial membrane peptidase subunit 2)
- NKTR (natural killer cell triggering receptor)
- DNAH5 (dynein axonemal heavy chain 5)
- FHIT (fragile histidine triad diadenosine triphosphatase)
- TPT1 (tumor protein, translationally-controlled 1)
- EXT1 (exostosin glycosyltransferase 1)
- STAU2 (staufen double-stranded RNA binding protein 2)
- CNTNAP5 (contactin associated protein family member 5)
- S100A9 (S100 calcium binding protein A9)
- KCNT2 (potassium sodium-activated channel subfamily T member 2)
- SYT4 (synaptotagmin 4)
- TUBB (tubulin beta class I)
- MT2A (metallothionein 2A)
- ZDHHC14 (zDHHC palmitoyltransferase 14)
- MIPOL1 (mirror-image polydactyly 1)
- EIF4G3 (eukaryotic translation initiation factor 4 gamma 3)
- KIF26B (kinesin family member 26B)
- FBXL17 (F-box and leucine rich repeat protein 17)
- NLGN1 (neuroligin 1)

Set: Flumatinib (mesylate)_SHP-77
Flumatinib (mesylate) perturbation in SHP-77 cell line (Tahoe Therapeutics)
